# prilocaine-2314

Organism: Homo sapiens
Source: Harmonizome dataset CMAP Signatures of Differentially Expressed Genes for Small Molecules
Set type: small molecule perturbation
Association: gene-small molecule associations by differential expression of gene following small molecule perturbation
Measurement: gene expression by microarray

Increased expression (99):
- GYG2 (glycogenin 2)
- PTHLH (parathyroid hormone like hormone)
- PDGFB (platelet derived growth factor subunit B)
- ZNF197 (zinc finger protein 197)
- MAG (myelin associated glycoprotein)
- EFNB3 (ephrin B3)
- MAPRE3 (microtubule associated protein RP/EB family member 3)
- HSPG2 (heparan sulfate proteoglycan 2)
- CD8A (CD8 subunit alpha)
- TCHH (trichohyalin)
- RNF126P1 (ring finger protein 126 pseudogene 1)
- CNTFR (ciliary neurotrophic factor receptor)
- MYLK (myosin light chain kinase)
- CHD5 (chromodomain helicase DNA binding protein 5)
- ALPK1 (alpha kinase 1)
- CD82 (CD82 molecule)
- RPL23AP32 (ribosomal protein L23a pseudogene 32)
- CCRL2 (C-C motif chemokine receptor like 2)
- EPHB2 (EPH receptor B2)
- PARD3 (par-3 family cell polarity regulator)
- MLLT10 (MLLT10 histone lysine methyltransferase DOT1L cofactor)
- FADS2 (fatty acid desaturase 2)
- FLJ21369
- KREMEN2 (kringle containing transmembrane protein 2)
- CADM3 (cell adhesion molecule 3)
- SPIB (Spi-B transcription factor)
- THY1 (Thy-1 cell surface antigen)
- PRKCA (protein kinase C alpha)
- MUC5AC (mucin 5AC, oligomeric mucus/gel-forming)
- CARTPT (CART prepropeptide)
- TNFRSF25 (TNF receptor superfamily member 25)
- TGFB2 (transforming growth factor beta 2)
- PCNX1 (pecanex 1)
- BTF3P11 (basic transcription factor 3 pseudogene 11)
- IL1B (interleukin 1 beta)
- NDUFA2 (NADH:ubiquinone oxidoreductase subunit A2)
- HOXA10 (homeobox A10)
- CREM (cAMP responsive element modulator)
- MEG3 (maternally expressed 3)
- PRKACA (protein kinase cAMP-activated catalytic subunit alpha)
- BMP6 (bone morphogenetic protein 6)
- NPR2 (natriuretic peptide receptor 2)
- SCRN3 (secernin 3)
- TSC22D2 (TSC22 domain family member 2)
- LAPTM5 (lysosomal protein transmembrane 5)
- CRYGD (crystallin gamma D)
- BAZ2A (bromodomain adjacent to zinc finger domain 2A)
- BGN (biglycan)
- STAC (SH3 and cysteine rich domain)
- ZNF155 (zinc finger protein 155)
- BORCS6 (BLOC-1 related complex subunit 6)
- CD58 (CD58 molecule)
- ABCB8 (ATP binding cassette subfamily B member 8)
- PDLIM3 (PDZ and LIM domain 3)
- B9D2 (B9 domain containing 2)
- TP53I11 (tumor protein p53 inducible protein 11)
- TRIM29 (tripartite motif containing 29)
- SLC17A2 (solute carrier family 17 member 2)
- TRPM3 (transient receptor potential cation channel subfamily M member 3)
- H2BC13 (H2B clustered histone 13)
- PIGC (phosphatidylinositol glycan anchor biosynthesis class C)
- DLK1 (delta like non-canonical Notch ligand 1)
- YIPF2 (Yip1 domain family member 2)
- CCKBR (cholecystokinin B receptor)
- KCNJ5 (potassium inwardly rectifying channel subfamily J member 5)
- JAM3 (junctional adhesion molecule 3)
- KRT6B (keratin 6B)
- CEBPD (CCAAT enhancer binding protein delta)
- CAVIN1 (caveolae associated protein 1)
- GAB1 (GRB2 associated binding protein 1)
- RBFOX1 (RNA binding fox-1 homolog 1)
- BCAN (brevican)
- NFKBIB (NFKB inhibitor beta)
- PIK3IP1 (phosphoinositide-3-kinase interacting protein 1)
- POMT2 (protein O-mannosyltransferase 2)
- MMP25 (matrix metallopeptidase 25)
- C22orf46P (chromosome 22 open reading frame 46, pseudogene)
- CEACAM5 (CEA cell adhesion molecule 5)
- KCTD12 (potassium channel tetramerization domain containing 12)
- CBL (Cbl proto-oncogene)
- ZBTB17 (zinc finger and BTB domain containing 17)
- ADH7 (alcohol dehydrogenase 7 (class IV), mu or sigma polypeptide)
- OGT (O-linked N-acetylglucosamine (GlcNAc) transferase)
- GSTA3 (glutathione S-transferase alpha 3)
- RASL11B (RAS like family 11 member B)
- PLXND1 (plexin D1)
- MST1L (macrophage stimulating 1 like (pseudogene))
- NPY6RP (neuropeptide Y receptor Y6, pseudogene)
- KRAS (KRas proto-oncogene, GTPase)
- BUB1 (BUB1 mitotic checkpoint serine/threonine kinase)
- GRM2 (glutamate metabotropic receptor 2)
- RTN2 (reticulon 2)
- S100A13 (S100 calcium binding protein A13)
- ZC3H7B (zinc finger CCCH-type containing 7B)
- VIPR1 (vasoactive intestinal peptide receptor 1)
- MED25 (mediator complex subunit 25)
- AKAP7 (A-kinase anchoring protein 7)
- NR2F1 (nuclear receptor subfamily 2 group F member 1)
- PHF8 (PHD finger protein 8)

Decreased expression (96):
A4GALT, ABHD17B, ACADS, ADPRM, AGBL2, AMPD1, ATP13A2, BAP1, BCL9, C11orf21, C3, C3orf18, CAPN15, CCDC25, CCT6B, CDK18, CENPT, CGA, CIC, CLCN6, CLN6, CLSPN, CNNM4, CRMP1, DEFA4,
DHX35, DNMT3A, DUSP13B, EGFL7, EHMT1, EMID1, ERN2, F3, FBXO2, FKBP5, FOXI1, GFPT2, GLI3, GNA13, GNAZ, GPRIN2, GSTCD, GUSBP3, H4C1, H4C6, HLA-DMA, HOXC10, HSD17B14, IFT140, IGSF1,
IQSEC2, KANSL1L, KBTBD11, KCNN2, KCNN4, KCNS1, KLHL25, LOC202181, MAGEB2, MBOAT2, MFSD11, MINDY1, OSMR, PAIP2B, PCDHA6, PLEKHO2, PMCH, PMEL, QSER1, RAB3D, RLN1, RNF122, ROM1, SEMA7A, SLC12A8,
SLC22A14, SLC25A21, SLC26A2, SLC7A2, SNTA1, SPACA9, STIM1, SYNC, TFF2, TLR5, TMEM242, USP27X, ZBTB6, ZFP37, ZNF282, ZNF350, ZNF446, ZNF652, ZNF747, ZNF862, ZSCAN26
